Organism: Mus musculus (genes given as human orthologs)
Source: Harmonizome dataset GEO Signatures of Differentially Expressed Genes for Transcription Factor Perturbations
Set type: transcription factor perturbation
Association: gene-transcription factor associations by differential expression of gene following perturbation of transcription factor
Measurement: gene expression by microarray

Increased expression (576):
DKK3, MAP1A, BEX3, DAZL, SLITRK4, GAS2L3, RAB31, ANKRD44, GYG1, TCEAL9, SEMA5A, COL14A1, NRG1, PAK5, KIF12, PLCB4, MYH7, CCDC80, PLPPR5, ZFPM2, PIBF1, PLVAP, TSPO, MYL7, TNS3,
TM6SF1, SLC51A, SCD5, SOST, OGN, GABRB2, CDADC1, CALU, MOSMO, SLC16A8, PCYT1A, FMOD, PGRMC2, ANO3, SKAP1, P3H2, CAST, SPINT2, TAP1, CFH, FAM110C, ADAM19, DAP, ARHGEF25, EPHA7,
F2R, CDC7, ABAT, B4GALT6, MGP, LAMA4, PXYLP1, CNN3, ANKRD10, TMEM108, UNC119, TUBB2B, MAOA, TMEM184B, SEMA6D, INTS6, KRT80, PGK1, TMEM176B, GNG2, CTDSPL, ADAMTSL1, ADGRG6, VCAM1, NTAN1,
KCNE1, BMS1, AQP6, VMP1, LGALSL, GNAO1, CLCA1, IFIT1, ZNF385B, CLU, SDC4, ARPP21, SUV39H2, CLEC5A, SERGEF, SLC38A4, BACE2, COL18A1, SPINK4, SERPINB9, ANXA1, PBXIP1, ADPRH, NCAM1, GM2A,
FSTL3, MAGED2, MXRA8, GPC6, VAMP4, STK3, DAB2, CCN4, LACC1, NUF2, TMEM97, TIMP2, FAT1, LYRM9, RAB30, SNAP91, DHRS7, PLP2, POPDC1, PIP5K1B, CFL2, VPS11, LARS1, GSTM5, SPRYD3,
QSOX1, FOXC1, ERO1A, SORBS2, MFGE8, ITGA3, COMTD1, AKR1B10, DBNDD2, P4HTM, SEMA3D, VOPP1, LHFPL6, TENM3, IL13RA1, MLIP, NPPA, RFTN2, RBP1, CEMIP2, S100A13, DUSP26, ALCAM, KCNQ1, NUPR1,
ACSF3, BCL2, ADM, BEX4, BGN, HMCN1, CD44, PTPRK, LPAR3, ABHD12, PGAP1, MYL9, CDR2, LGALS3BP, SLIT3, TOM1L1, RGS12, CSN1S2BP, PWWP3B, ASNS, LTA4H, PTPRN2, ROR1, GPM6A, CLCA2,
RAB17, PLEKHA4, OTUB2, PHLDA3, SCAI, TMEM184C, CD24, ITPRIP, NPR3, TRIB3, SLC35B3, VPS29, COL4A3, POLR3K, WNK1, PPP1R3G, TMEM176A, CHM, ITGAE, KCNIP4, HDAC6, SLIT2, ELAPOR2, SELENOM, TMSB10,
APRT, PALM2AKAP2, KCNJ5, MEI4, DPP4, SLC36A1, PRSS8, APOD, VCAN, NXPE3, IQGAP1, CXCL10, SEC62, LAMB1, PLCL1, S100A11, IGFBP4, ADAR, SERPINB6, ANKEF1, FNDC3B, SELENOW, RALGPS2, CDH11, TPD52,
BICC1, KISS1R, SERPINF1, CLIC6, IGSF11, COL4A5, EEF1A1, TM4SF1, LUM, FGF11, PPP1R3C, TRIM59, HIPK2, SLC25A24, ITGB8, GOSR2, MASP1, SV2A, ARHGAP31, ME2, ABRACL, COL1A2, COL4A4, GSN, POLR3B,
DYRK2, DIPK2A, CYB5A, NAA35, SMC4, CCDC24, SPON1, SLC22A1, APOE, DHX38, DAPP1, MET, PYGL, SLC41A2, AXL, PDGFRL, LCP1, BMX, PDGFC, ASB1, GJC1, MPPED2, RPL3, SELENOP, MAGEE1,
AHNAK2, SNX24, RMDN3, AGFG2, TOX3, NT5E, ZFPM1, TIGD5, GTF2B, ECM1, ALDH1B1, PEDS1, STON1, TRAK1, PLCXD2, VWA7, FRZB, SCNN1B, PLXNC1, CYB561A3, USP16, STK38L, PTGFRN, ITGA5, CDC42BPG,
SPTBN1, ITIH5, PACS1, ACVR1, AXIN2, YWHAZ, SND1, NKX2-5, CLSPN, PTPN14, AGTRAP, PSAT1, PRKAG2, FBLN5, IRF7, MTA1, RTN4, CLIC1, ATP1B3, CSRP2, MPZL1, DOK7, EHD4, UCP2, SCRN1,
CDC42SE2, RHOA, GON4L, S100A14, BCAS1, TMEM107, RIGI, GOLIM4, NEFM, NPAS3, FENDRR, SERF2, ADORA1, RASSF3, GCNT2, COL4A6, ZNF521, TMEM198B, HACD4, AEBP1, TCEAL7, ARL4C, CCSAP, ANXA2, ELOVL6,
NAPEPLD, SLC24A2, MORF4L2, CDON, CBX5, GASK1B, BMP5, RTP4, PABIR2, MYBPC2, RANBP10, FADS3, HOXB3, TRIM47, NEBL, SPTLC2, DUOXA2, FADS6, ICAM4, PTGR1, ADGRG5, ARMCX3, COL5A2, PRKD1, DEGS1,
PIR, CHD8, CDKN1A, ENPEP, KIFC3, GBA1, ELOVL1, PPP1R12A, SFRP1, GSTA4, BICD1, PROCR, ANKRD27, FMO4, CYP1B1, ADAMTS2, TCHH, IGFBP7, PURA, PRKAG3, LRRFIP1, UNC13B, PAWR, RNF149, PRKDC,
CAB39, RPS6KA2, LIX1L, RAB34, TIMP1, SPTAN1, TAOK3, MAN2A2, MRPL3, GPX7, KLC1, ACTA1, CADM1, CHD3, SMPX, MAB21L1, SLC2A3, ARL6IP5, RCAN1, SULF1, MAP3K7, NIPA1, CUL4B, TINAGL1, PCDHGA12,
NDN, EFNA2, GRHPR, KLRD1, COL3A1, RNF213, AP1S2, THSD4, SDSL, MFAP5, ANXA5, SLC35A2, PMP22, TSPAN12, ANKRD23, TBC1D1, PCLAF, RND3, GABBR1, UNC13C, TGFB1I1, SYT3, MYH10, PLXDC2, MAPK12,
BMP6, GAS1, ARL8A, RUFY3, KCNC4, MRPS23, CERS6, ZDHHC2, PIRT, NDNF, ATP6V0E2, FZD10, CYSLTR1, HDGFL3, HPGD, TF, GRINA, ITM2A, OPLAH, SLC38A9, DNAJC18, FRMD8, SEPTIN6, QPCT, MRAS,
CTSZ, CLIC5, WNT9A, PRKRIP1, CCNA2, JKAMP, CALD1, PRELID1, GALNT2, CALCA, WDR20, TCEAL8, AP3S1, CASQ1, CDKL4, BAMBI, RPS6KA3, PLA2G5, IGFBP5, TXNDC5, TMTC2, PABPC4L, PCNX4, SOAT1, IRF6,
SRPX, NMT2, UPP1, S100A4, SLC35F1, ANO4, FN1, TEX261, CPOX, F11R, APP, HYAL2, SMOC1, FADS1, WDPCP, TNNI1, SLC35E4, C1S, KLHL13, SPATA4, RTN4IP1, ECE1, RPL13A, ZNF248, BLMH,
TRNP1, HNF4G, TBX20, LRP1, FABP7, VWF, ASAH1, SFRP2, KRT18, POSTN, LIPA, ATP8B2, FKBP1A, TPP1, RPH3AL, NDST1, NAALAD2, CCDC112, B3GNT8, NUS1, TNFRSF12A, KDM5C, CTSO, PRSS23, TIPARP,
P4HB, UBA7, SPRY4, RBP4, GPX1, ZNF367, B3GAT1, SC5D, CCN2, TRIM2, HTRA1, MAPRE1, VIM, KLB, SREBF2, CDIPT, CNKSR1, KCNQ2, DAG1, NDC1, RBMS3, PMEPA1, ATP1B1, LTBP3, GCK,
CCDC68

Decreased expression (799):
DCAF11, FITM1, DNAJC17, RAB12, CDC45, NOL11, IPO7, PDE7A, EPHX2, PC, ETFB, FNDC5, GZMH, CACNG3, GPCPD1, ACAD10, DMP1, FAH, CMSS1, PDE4D, GSTO1, MTG2, IL1RAPL2, ART1, ABCB8,
KLHL7, SLF1, SYNPO2, RASAL3, SLC60A2, OXLD1, PDXK, FHOD3, HINT3, HDLBP, SMCO1, RAPGEF4, MIPEP, GCDH, ADCY9, SLC22A3, ROBO3, ZNF280D, KCNIP2, SLC22A5, EGFLAM, RBFOX1, ADCY1, CABCOCO1, WNK2,
PITPNM3, IDH3B, PHEX, SCN4B, QKI, ECI1, USP11, PEX12, PXMP2, FGF9, PRR29, NHLRC2, PLBD1, TNFRSF19, ZSWIM7, PCCA, PRMT3, CCR4, HPF1, PHACTR1, BCKDHA, GINS1, IL36R, ACAT1, IVD,
PI4K2A, SNW1, FBXO32, GPRC5D, QRFPR, BCAS3, GSTK1, PLPBP, SPRYD7, CES4A, NIPAL3, PPCDC, SLC6A5, DIABLO, EIF5, SNAI3, TANGO2, HIBADH, ACAA2, RHO, PHKG1, TNNT1, CLMN, TMEM143, RPRD2,
SLC25A42, PPP2R5A, CPT2, CMYA5, CXADR, WDR5B, PDP2, SIK3, BBS10, LCA5L, CEBPG, KCNJ9, HRC, GCH1, LDHD, SLCO1B3, SDCCAG8, LIMCH1, IKZF4, INPP5K, LGR6, EXOC8, ATL2, GHRH, LTN1,
MEIS2, PACC1, SBK1, STOM, SLC66A2, TFB1M, NSMCE1, PPIP5K1, FICD, BOLA1, TBC1D10C, DCP1A, MRPL15, DHRS11, OARD1, PROZ, COX7A1, MCC, LDHB, MID1IP1, FGF1, HERPUD2, CLPP, KAT6A, NFKBIB,
POLG2, TMIE, KLF12, ST8SIA4, CTF1, KCND3, PYGB, SH3GLB1, EDARADD, RNASET2, CHST2, NTF4, TRIM63, SLC37A4, SLC25A34, NDUFB11, PTP4A1, SEC14L5, PER3, OXSM, NDFIP2, DHDH, ACOT11, PNMA2, UGT3A2,
CPEB3, BDNF, TXLNB, BCL11B, RETSAT, APBB1, PUS1, GINM1, SLC26A3, MAPK14, FUT9, PLXNB1, ATP10B, MAP7, OGFRL1, UBE2B, PNRC1, GPAM, MCCC2, SLC4A8, HAUS2, PSMA7, FEZF1, ALDH4A1, MEF2C,
ATP6V1E2, ACOT12, RDM1, MCOLN1, THNSL1, CNGA2, SMIM19, EIF4G1, ANKRD33B, NDUFA7, CACNA1S, PKIG, COX8BP, IL2RA, RHD, PTS, MMAA, NUDT4, FNIP1, MRRF, CREG1, INTS5, MATR3, GANC, TMEM38B,
CENPA, SERPINC1, PRSS55, AMY2A, AGPAT3, RBM28, TAFA5, LAMC3, PTER, TSKU, VLDLR, COQ3, ASB14, PKIA, MME, TMT1A, OSGEPL1, IDUA, ACSL1, PXMP4, PFKFB1, NDUFS8, NSD3, NUDT7, IMPG1,
COQ10A, GPR84, RNF114, PLIN2, FITM2, KCNH3, ETFA, MGST1, KCNK3, DRC8, ENO4, DNAJC28, DNAJB2, NDUFS4, AGTPBP1, ZNF23, PBX1, BLTP3B, MDH1, ZFYVE21, PLCXD1, GPD1, PDK2, DKK2, PSMC2,
KRTAP1-5, MCM8, PANK1, SLC32A1, RDH5, SELENBP1, SYT7, CTNNA3, PSME1, ARHGAP20, CUL3, TRMT5, TM9SF2, DGAT2, FGA, FRMD4B, PPARA, CD86, LIPT1, CLEC4A, HDAC7, DDX31, RXRG, KCMF1, KLHDC1,
ECHDC3, USP50, KPNA6, OAZ3, PIGU, GSTZ1, ZNF821, HSPA9, ACY1, OTUD7A, ZMYND8, ACACB, CLDN2, TRIP10, PKN1, GAB1, KLHL32, STOML3, TBC1D16, TNFRSF9, FAM193A, GEMIN2, DLX1, SLC25A29, PNPLA8,
GRK3, POLD2, BTBD2, DAP3, TRAPPC4, WDR33, FDFT1, SLC27A1, CS, ZWINT, INCA1, PWP2, NADK2, LRG1, IFT172, CLCN3, PATJ, SGO2, MRPL44, DMRT3, PPP1R9A, WIPF3, PPM1L, P3H4, COQ9,
ACOX1, KMT5A, EIF1AD, ECHS1, PKD2L2, THAP4, ELAC1, SPATA24, TXNL4A, CUTC, PLIN5, KLHL23, UGP2, MRPL23, SOD2, MAGIX, GLG1, ZFR2, NEK3, TSPYL4, UBE4A, PIGV, FGF4, LIMS1, DGUOK,
TUFM, PROSER1, DHX32, POLR1A, PLLP, NFKBID, EFNB3, PMPCA, EGLN1, RARRES2, DCTPP1, SCP2, BIK, RALGAPB, OSBPL2, ACBD7, EXOC6, ADRM1, RDH14, PNPLA2, TMEM164, NKX2-4, KLHL41, RORA, GAD1,
SUCLG2, ANKH, ARFGEF2, ZNF516, CBR4, IDH2, MSRA, ZNF689, ALDH2, IBA57, PRPF19, TFAP4, ARMH4, SRA1, FAF1, MAF1, EIF3G, GTF3C2, PSME4, ANP32A, PYGM, PPT2, AIFM2, GCFC2, NAPA,
UROS, ACADM, NSMCE4A, SMIM3, ACCS, FNDC1, ADAMTS18, TRMT1, TMTC1, NUPR2, ME3, THADA, UTF1, KCND2, ASB4, RNF214, UBAP2L, TLX2, NLGN3, IDH3A, VDAC3, UCMA, PELI2, MSL3, SSBP2,
FAM120C, ARFGAP2, GTF2I, MUC13, SLC20A2, ZP1, RALGAPA2, SLC46A3, IMMP2L, TCF25, CFAP97, SACS, TCF19, BMP8B, ARHGAP9, MYPN, SLC25A33, TCF7L2, LAMB3, WNT3A, ZNF394, AASDHPPT, KXD1, TMEM70, ACVR2B,
FAM78B, TOM1L2, PPP2R2A, PAQR7, DNMT3A, SLC25A28, TBX5, RBBP4, SUN2, CENPV, RUNX1T1, PLN, RGMA, ZFAND6, MITF, DOCK6, TMEM100, AMHR2, ACO2, CD36, KIF28P, EPB41L5, BPIFA2, NDUFA10, TCAP,
NFIC, SUPT5H, ETFDH, STAT5A, UBE2I, TMOD4, HAUS6, UBR2, RAB11B, PLOD2, ITGA7, MRPL28, EIF2AK4, SEL1L3, SLX1B, HYLS1, PINK1, BCKDHB, MLLT10, PNOC, FGF16, HADH, ZC3H15, GLS, CCDC28A,
ANO10, HADHA, C1orf226, TM2D2, SCRN3, HBP1, KLHL24, R3HDM2, ATRIP, TTLL1, PRDM10, MIMS1, CLCC1, DIXDC1, SBNO1, P2RY1, POLR3F, MACO1, WASHC3, DUSP18, LRRC2, SYDE2, LCMT2, VWA8, UBE2L3,
MRPS24, MALSU1, DDI2, MAP3K20, ABRA, PCCB, CACNA1C, POMT1, CRYBG1, GPR183, NGFR, AGPAT5, PEX16, BAP1, MED4, FGD6, EIF3C, SDHC, TMEM38A, PRTG, TRMT112, CYFIP2, DENND1C, SGCD, SLC44A2,
ZMAT1, AAR2, POP5, RINT1, MRPL21, DENND4B, CHRAC1, LEMD2, KDM5B, LOC729800, H2AC25, DHX30, SLMAP, PPP6R3, RARRES1, ARPP19, LYPD2, ZNF879, APIP, OXCT1, NDUFA5, EBNA1BP2, NCOR1, NUDT15, COL5A3,
PANX1, CCDC136, RSU1, ACE, OAS1, SLC16A2, FKBP9, SHISA4, DPT, NUBP1, RGS6, SLC45A3, ANGPTL2, DNAJA4, PPIA, SRSF2, NETO2, LOXL1, PGGHG, ABHD16A, DDX24, SCX, PDLIM7, GLTP, DST,
SKI, DNAJC10, LY75, MMP23B, TMEM45A, EMP1, NFATC1, NOL12, TBC1D24, YWHAB, H2AC6, LBP, DHDDS, ITM2C, ADAMTSL4, LHX3, BMP2K, BCHE, TTR, RHOD, ID2, ITPA, LPAR1, ERI3, TSPAN17,
PLOD3, CNMD, KIRREL3, PTMS, IGF1, ENPP1, SH3BGRL, DACT3, LMAN1L, SUSD5, SHISA5, FZD2, CSNK1E, GORASP2, GRB10, CARHSP1, GSK3B, CASQ2, LNPK, KIF5B, EFS, COL6A2, PARP9, ADAMTSL2, ARHGAP11A,
ABHD4, DAPK2, EID1, SSPN, FBN2, USH1C, CPXM2, GSTM2, DNM1L, ENO1, RTL5, CCDC122, PTK2B, LRRC75B, TLCD3B, PIP5K1C, PLXNB3, CHST11, SH2D4A, ELN, ASPN, VEGFD, ATP13A3, ADAMTSL5, STAB1,
COL22A1, SCN7A, USP15, BCAT1, CDV3, JPT1, TMEM123, KCNA4, ARPC3, P2RX5, RBM19, POPDC3, CTSK, HSPA4L, SLC17A7, SMARCB1, GGH, SH3RF2, TCN2, ARHGEF10, ENG, COL6A3, COL1A1, HSP90AA1, AMPD2,
KCNA6, KIF22, MYEF2, USP18, NLRC3, BTC, PHGDH, SLC4A9, IFIT2, EFHD2, LRRC42, GPAT4, HS3ST3B1, ZNF442, S100A1, PICALM, COL6A1, ADAMTS4, HIVEP3, TBPL1, COBL, CILK1, TATDN1, ARHGAP29, APC,
ITGBL1, EFNA5, CAD, FBLN1, SSR3, DSTN, GPM6B, PTDSS1, P4HA1, PDIA3, TAX1BP3, SLC34A1, CA5B, MEGF10, IFNAR2, SPECC1, AMFR, PDE8A, ETV3, FAM161A, TCHHL1, MXRA7, TMEM255A, PRNP, EMILIN1,
MARCHF3, HK1, CYRIA, GRIA3, AP2B1, HEBP2, EDN3, SLC1A1, ACKR4, IAH1, MCAM, ENPP6, TBX15, SPARC, TNFSF13B, CREB3L2, NID2, TTC39C, KIT, KCNG2, FLNC, TM7SF3, PI4KB, IGSF9

Gene set: zfpm2_19411579_heart_lof_mouse_gpl1261_gds3659
Study: GDS3659
Link: http://www.ncbi.nlm.nih.gov/geo/query/acc.cgi?acc=GDS3659
